Genes Down-Regulated In Expression In Quadriceps Muscle Of HSALR 41 Myotonic Dystrophy Mice (MOE430A Array) GSE14691
Mus musculus, Enrichr library HDSigDB Mouse 2021

Study: GSE14691
Set type: gene signatures collected for Huntington's disease research
Resource: https://www.hdinhd.org/

Genes (261):
Abcc5, Acad11, Actb, Actc1, Actn1, Actn4, Actr10, Acvr2a, Acyp1, Adamts1, Adgrl4, Adhfe1, Aff4, Agtpbp1, Ahr, Ak4, Akap12, Akirin1, Ankrd44, Apcdd1, Aph1a, Aplnr, Appl2, Aqp1, Arap3,
Arhgap5, Atmin, Atxn2, B2m, B3galnt2, Bcar3, Bicd2, Bnip3l, Brwd1, Btg1, Bzw1, Calcrl, Cald1, Casp12, Cav1, Cav2, Cavin2, Cbr1, Ccnd1, Ccnd2, Ccnh, Ccnl2, Cd274, Cdc42ep3, Cdh4,
Cdh5, Cdkn2c, Celf2, Cep68, Cert1, Chm, Clcn1, Clec14a, Clu, Cnot6l, Col4a5, Coro6, Cp, Crhr2, Crim1, Csnk2a2, Cstf2, Ctsb, Cyb5a, Ddx18, Dennd4c, Dkk3, Dock9, Dram1, Dtna,
Ebf3, Ehd2, Elovl5, Eng, Enpp5, Ercc6l2, Ergic2, Ets1, Exoc6, Fabp4, Fam43a, Flt1, Fscn1, Gbp2b, Gbp7, Gdap1, Ggta1, Gimap4, Gjc1, Gnptab, Gpr137b, Grb10, Grem2, Gstm7, Hibch,
Hipk2, Hnrnpdl, Hoxa10, Hoxc8, Htra1, Icam2, Igfbp5, Igfbp7, Ighm, Irf1, Isoc1, Itga6, Itprid2, Itsn1, Jade1, Kank3, Kcnab1, Kcnb1, Kcnj8, Kdm2b, Kif2a, Kmt5b, Laptm4b, Lasp1, Lgals9,
Lmbr1, Lmo4, Lta4h, Luc7l2, Lyn, Macir, Macrod2, Map3k12, Map3k3, Mapk9, Marchf7, Marcks, Med12, Mib1, Mmd, Mpst, Mpz, Mtap, Mvb12b, Mxd4, Myh11, Myl9, Mylk, Myo1c, Ndrg1,
Notch3, Nphp3, Npr2, Nr1h2, Nr2f2, Nrp1, Nudt6, Orc4, Ormdl1, Palmd, Pcbp2, Pcm1, Pde4b, Pde7a, Pdgfrb, Pdlim7, Pdxp, Pfkfb3, Pip5k1a, Pitx2, Pja1, Pla2g7, Plp1, Ppp1cb, Ppp1r1a,
Prkacb, Prkce, Psmf1, Pstk, Ptp4a1, Qser1, Rala, Ramp2, Rasa1, Rasgrp2, Rbm28, Rbm39, Rbpms, Reep3, Retsat, Rflnb, Rgs4, Rgs5, Rmdn1, Rnf138rt1, Robo4, Rock1, Rock2, Rxrg, Sash1,
Scaf8, Scarb1, Sf3b1, Sh3kbp1, Shank3, She, Six2, Slc15a5, Slc16a3, Slc28a2b, Slc38a4, Smc4, Sort1, Sox17, Sox7, Sparc, Sparcl1, Spred2, Sptan1, Srsf6, Ssx2ip, St3gal2, Steap4, Stxbp4, Styx,
Sult1a1, Svbp, Tagln, Tcf15, Tecpr1, Thoc1, Tia1, Tiam1, Timp4, Tinagl1, Tjp1, Tmed5, Tmem123, Tmem135, Tmod3, Tmpo, Tnfaip2, Tns1, Tpm1, Trip12, Tspan14, Tst, Txnl1, Ube2i, Ubp1,
Uckl1, Vamp1, Vasp, Vps37a, Wwc2, Ywhaq, Ywhaz, Zbtb7b, Zfhx3, Zmynd11, Znrf2
